Organism: Homo sapiens
Source: Harmonizome dataset NIBR DRUG-seq U2OS MoA Box Gene Expression Profiles
Set type: drug perturbation
Association: gene-drug perturbation associations by differential expression of gene following drug perturbation
Measurement: gene expression by RNA-seq

Increased expression (23):
- RHOG (ras homolog family member G)
- OLFML3 (olfactomedin like 3)
- LSM7 (LSM7 homolog, U6 small nuclear RNA and mRNA degradation associated)
- PRAF2 (PRA1 domain family member 2)
- MCM5 (minichromosome maintenance complex component 5)
- RPS15 (ribosomal protein S15)
- APEH (acylaminoacyl-peptide hydrolase)
- RPL28 (ribosomal protein L28)
- TBCB (tubulin folding cofactor B)
- LGALS1 (galectin 1)
- CST3 (cystatin C)
- NDUFA11 (NADH:ubiquinone oxidoreductase subunit A11)
- ROMO1 (reactive oxygen species modulator 1)
- SEC61A1 (SEC61 translocon subunit alpha 1)
- GPS1 (G protein pathway suppressor 1)
- SSR4 (signal sequence receptor subunit 4)
- SLC2A14 (solute carrier family 2 member 14)
- PRMT1 (protein arginine methyltransferase 1)
- CDC20 (cell division cycle 20)
- CSNK2B (casein kinase 2 beta)
- HSPB1 (heat shock protein family B (small) member 1)
- NF2 (NF2, moesin-ezrin-radixin like (MERLIN) tumor suppressor)
- POLD2 (DNA polymerase delta 2, accessory subunit)

Decreased expression (7):
RPL11, RPS20, HRNR, NME1-NME2, MRPL37, RPS11, RXYLT1

Set: AE-00-WU78_1uM
Dose=1uM, 1H-Benzimidazol-2-amine, 6-chloro-, 5-HT3 receptor ligand targeting HTR3B, HTR3C, HTR3D, HTR3E (Novartis, 21527)
Link: https://pubchem.ncbi.nlm.nih.gov/compound/21527
